Organism: Homo sapiens
Source: Harmonizome dataset Tahoe Therapeutics Tahoe 100M Perturbation Atlas
Set type: drug perturbation
Association: gene-drug perturbation associations by differential expression of gene following drug perturbation
Measurement: gene expression by RNA-seq

Increased expression (100):
GOLGA4, DSCAM, RBM39, AKAP9, HIVEP2, OGA, MON2, VMP1, ZCCHC7, HERC4, SCFD1, ZFC3H1, COG5, EIF3A, RB1CC1, NPC1, SEC23A, RUNX2, SAMD4A, SRP54, FBXL13, SEC31A, ARF4, KDM2A, CCNL1,
DCBLD2, CTNND1, FAM3C, VEGFA, GLS2, YME1L1, EXOC6B, RPL4, TBC1D15, WDPCP, PPP1R12B, RBM25, FNDC3B, AHR, DOCK5, PRELID2, CD109, CAB39, TRIO, TAF4B, USP34, ANKRD17, FNBP4, ATP13A3, COPA,
UACA, TP53BP1, PRRC2C, KMT2C, SMAD3, EIF3B, CXCL5, TTLL10, SND1, PLA2G4A, NEDD4, ATXN10, NBAS, ESCO1, GOLPH3, ZC3H11A, HERC1, SPRED1, MYC, TBC1D8, VWDE, GOLGA3, ELP2, SRRM2, SUCO,
GIGYF2, PNN, BLTP3B, MYSM1, SMC5, WRN, METTL15, RARS1, UPF2, ITCH, USP47, MTREX, NEDD4L, POLR2A, MORF4L2, IL1R1, KIAA1328, RBM33, PGM3, EIF4B, CHIC2, YTHDC1, CAMK2D, GPHN, GLIPR1

Decreased expression (100):
GAPDH, VIM, TMSB10, FN1, LOX, FTL, SERPINE1, HSPA5, CAMK1D, STC1, PTMA, PDE4D, AKAP12, ITPR1, TIMP1, HMGA2, CDH13, NDRG1, TFPI2, SERPINE2, ENO1, ERO1A, S100A6, B2M, TPT1,
RPLP1, SCD, SDK1, APBB2, DPYD, ITGA2, MTSS1, IGFBP3, PITPNC1, MAGI2, NRG1, MARCKS, ABCA1, IER3, HSP90B1, WSB1, NAP1L1, CD44, RPS19, ZMYND8, PKM, LRRFIP1, S100A10, CA12, MT2A,
RAP1B, TM4SF1, ASPH, PGK1, ANTXR2, EIF1, AGAP1, GPC6, FAM20C, RPL35A, TMSB4X, RPS6, RPS8, IFI6, CLMP, PLOD2, RPL31, RPL34, LDHA, RBPJ, RPS21, PRSS23, COXFA4L3, MAML3, MSRB3,
BTG1, PTPN12, SAMD9, RABGEF1, RPL32, NUMB, PHLDA1, DIAPH2, MACF1, RPS24, FBN1, PARP14, ITGB3, RIOK3, CXCL8, UBC, NHS, PNRC1, GNAS, RPLP2, LOC112694756, SFTPA2, RPL11, ANGPTL4, ARHGAP5

Gene list: Vitamin K4_NCI-H1792
Vitamin K4 perturbation in NCI-H1792 cell line (Tahoe Therapeutics)
